Set: CPC006 A375 6H-pp-30-11.1
Species: Homo sapiens
Database: Enrichr library LINCS L1000 Chem Pert
Set type: genes differentially expressed after treatment with a drug or compound
Resource: https://clue.io/

Up-regulated or higher (33):
ABR, ACOX1, ALDH4A1, AP1S1, AP2B1, APOE, ARFGAP1, CHRNA3, CILP, CMAS, COPS8, CRYGA, CRYGB, CRYGC, CYLD, DTX2, H2BC8, IFNGR1, ITCH, KAT8, KCNMA1, KIAA0753, MIF, MISP, MLLT11,
NR3C1, PKP3, PRAMEF11, SEC23A, TANC2, TJP1, WWOX, ZNF329

Down-regulated or lower (12):
- PAX8 (paired box 8)
- EPOR (erythropoietin receptor)
- QTGAL (queuosine-tRNA galactosyltransferase)
- ARIH1 (ariadne RBR E3 ubiquitin protein ligase 1)
- EED (embryonic ectoderm development)
- TMCC1 (transmembrane and coiled-coil domain family 1)
- MBNL1 (muscleblind like splicing regulator 1)
- ZNF10 (zinc finger protein 10)
- BMP10 (bone morphogenetic protein 10)
- ARHGAP28 (Rho GTPase activating protein 28)
- RUVBL1 (RuvB like AAA ATPase 1)
- DMWD (DM1 locus, WD repeat containing)
